Silenced gene: RAB35
Species: Homo sapiens
Database: CM4AI KOLF21J CRISPRi Gene Perturbation Atlas, Harmonizome

Up-regulated genes (205):
ABCD2, ADGB, AGTR1, AIDA, ANKRD33, ANXA8, AOC1, APBB1, APOD, ARHGAP36, ATOH8, BMP3, BMP5, BTNL9, C17orf67, C2CD4B, C3AR1, C8orf90, CABP4, CACNA1S, CARNS1, CAVIN3, CCDC144A, CCDC57, CD274,
CD34, CD5, CD80, CD8A, CDKN2A, CEBPZ, CEMP1, CFAP47, CFAP61, CIMAP1B, CLDN14, COX7A1, CRYGN, CSAG2, CX3CL1, CYLC2, CYP2A6, DEPP1, DGUOK, DMBX1, DQX1, DSG1, DUOXA1, ERLIN1, ERVV-2,
ESAM, FABP12, FAM241A, FASTK, FAT4, FBXO44, FBXW9, FIG4, FOLR1, FRMD8, GART, GBA3, GBP7, GC, GCM2, GGA2, GJD2, GNG13, GOLPH3, GP6, GPAT2, GPR12, GPR173, GPR179, GPR75,
GPT, GRIN1, GSC, GSTT4, H2BC3, H3-5, HS3ST6, IL5RA, INHA, IRF6, IRX1, ISL2, ITGB3, KCNRG, KIAA1755, KLK2, KLK5, KRT15, KRT39, LAIR1, LCAT, LCN15, LILRA6, LMOD2, LOC124904411,
LRP2BP, LRRC24, MET, MKRN3, MRLN, MTERF4, MYF6, MYO1A, MYPN, NAA11, NAT16, NFAM1, NHSL1, NLRP8, NPSR1, NR1I3, NXPE2, OR2A1, OR2L3, OR51M1, OR56A3, PALD1, PARP10, PCDHGA1, PDHX,
PDZD9, PDZRN4, PHOSPHO1, PIK3C2G, PKM, PLA2G12B, PLSCR3, PPP1R3A, PPP1R3G, PRPH2, PRSS38, PSME4, PTK6, PTPRC, RBM39, RETNLB, RFX6, RGS9BP, RPF1, RTP5, S100A1, SACK1A, SEC63, SEMA6D, SERTM2,
SFTA2, SHISA8, SIM2, SLC22A16, SLC22A3, SLC25A4, SLC38A3, SLC5A8, SLC6A2, SLC7A9, SLC9A3, SLX1A, SMLR1, SNRPC, SOX18, SPINK6, SPINT4, SPRR2D, SSTR1, STK38L, STRAP, SYNPO2L, SYTL4, TBXT, TCAP,
TDO2, TEFM, TEKTL1, TEX46, TF, TLN2, TMEM237, TMEM238, TMIE, TMPRSS3, TNS4, TOMM20L, TPSD1, TRAF3IP3, TRAPPC8, TREM2, TRIM55, TTC4, TUBA4B, UBL4B, UNC5CL, VSX1, WNT16, XPNPEP3, ZDHHC16,
ZNF283, ZNF492, ZNF534, ZNF804B, ZSCAN29
